# Manganese (II) Chloride-700 mg/kg in Water-Rat-Liver-3d

Organism: Rattus norvegicus
Source: Enrichr library DrugMatrix
Set type: genes differentially expressed in rat or human cells and tissues after a compound
Resource: https://ntp.niehs.nih.gov/drugmatrix/

Up-regulated or higher (346):
A2m, Aadac, Abcb11, Abhd2, Acaa1b, Acaa2, Acadl, Acads, Acox2, Acsl1, Acsm2, Acss2, Adamts1, Adh1c, Adh4, Adi1, Adora3, Ahcy, Aif1, Akr1a1, Akr1d1, Alad, Aldh3a2, Ankrd13c, Anpep,
Apcs, Apoa1, Apoa2, Apoa5, Apoc1, Apoe, Arf5, Arhgap8, Arl1, Arl8b, Tat, Atp1b1, Atp5f1d, Avpr1a, Azgp1, Babam2, Bmp1, Bsg, Btf3, C18h18orf32, C1qa, C1qb, C1qc, C2, C3,
C4bpa, C9, Carhsp1, Cavin3, Ccl6, Ccni, Ccz1, Cd14, Cd1d1, Cd53, Cd74, Cdc42, Cdc50a, Cdh1, Cdh17, Cdkn1a, CES5, Cfi, Churc1, Cib1, Cideb, Clec4f, Clk4, Clpx, Clu,
Copb2, Cops4, Cox7b, Cp, Cpq, Cpt1a, Cstb, Ctla2a, Ctsf, Ctsh, Cul3, Cxcl12, Cxxc5, Cyb5a, Cyp1a2, Cyp2a2, Cyp2c22, Cyp2c6, Cyp2e1, Cyp3a18, Cyp4f6, Cyp51, Cyp7a1, Dapk1, Ddc,
Decr1, Depp1, Dlc1, Dmgdh, Dnpep, Dohh, Dpp7, Dpys, Dram2, Dusp2, Ebpl, Echdc1, Eef1b2, Eef2, Ehhadh, Ei24, Eif3g, Emc3, Enc1, Enpp3, Entpd4, Ephx1, Erlin1, F10, Faap24,
Fabp7, Fads1, Fads2, Fahd2a, Fbxo9, Fcna, Fdft1, Fgf2, Fmo5, Fzd5, G6pc1, Gadd45gip1, Gars1, Gc, Gck, Gckr, Gda, Glul, Glyatl2, Grhpr, Grn, Grpel1, Gsta2, Gsta3, Gstt3,
Hadh, HIST1H4B, Hmgcs1, Hprt1, HSD3B, Hsd3b7, Iah1, Ibsp, Idi1, Immt, Ip6k1, Irf7, Itih3, Kank1, Kcna2, Kctd6, Klf15, Klkb1, Lage3, Larp7, Lcn2, Ldhal1, Ldhd, Lgals3bp, Lman1,
LOC302085, Lrpap1, Ly86, Macrod1, Mat1a, Mfn2, Mfsd2a, Mgat1, Mgmt, Mogs, Mpc1, Mrpl30, Mrpl41, Mrpl43, Mrpl9, Mrps16, Mrps31, Mrps35, Mrps7, Msmo1, Mtarc1, Mterf4, Mvd, Mvk, Nae1,
Napa, Ndufa5, Ndufb10, Nfib, Nipsnap3a, Nit1, Nop9, Notch2, Npc2, Nptxr, Nr0b2, Nr1d2, Nsdhl, Nt5e, Nubp1, Nudt4, Oas1k, Orm1, Pacc1, Parp16, Pbld1, Pccb, Pck1, Pecr, Pemt,
Per1, Pfdn1, Pfdn5, Pgap6, Pgk1, Pgrmc2, Pitpnb, Pkdcc, Pklr, Plac8, Plekhb1, Plpp2, Plpp3, Pmvk, Pnrc1, Polg2, Pon1, Pop5, Ppcs, Ppp1r3c, Ppp2ca, Prdx4, Proc, Prodh2, Psma4,
Psma5, Psma6, Psmb10, Psmc4, Psmd4, Psmd6, Psme2, Ptgis, Pxmp2, Pxmp4, Rbbp6, Rbp1, Rcbtb2, Rcl1, Rdh7, RGD1564906, RGD1565157, Rnaset2, Rnf103, Rpl10a, Rpl12, Rpl39, Rps11, Rps20, Rps6,
Rpsa, S100a16, S100a9, Sar1b, Sc5d, Scarb1, Secisbp2l, Selenof, Serpina11, Serpina3c, Sert1, Sf3b2, Sigmar1, Slc22a1, Slc22a7, Slc34a2, Slc40a1, Slc6a13, Smad5, Snw1, Snx5, Socs2, Sod1, Sparc, Srd5a1,
St3gal6, Stbd1, Sub1, SULT1C1, Sult1e1, Swi5, Tacr1, Taldo1, Tbca, Tent2, Timm8a1, Tmem14c, Tmem176a, Tmem97, Tnfrsf9, Tob2, Trap1, Tsc22d1, Tsc22d3, Tsen34, Tsku, Tubb4b, Txn1, Tyrobp, Ube2g2,
Ube2l6, Ube2z, Ubl3, Ubxn6, Ugdh, UGT1A6, Upb1, Vdac2, Vmp1, Vps51, Vtn, Wbp1l, Wbp2, Wdr18, Xylb, Yipf1, Yipf5, Ywhah, Zfand6, Zfp354a, Zfp644

Down-regulated or lower (254):
Manf, Smim14, Ssr2, Stard10, Cisd1, Naxe, Tgoln2, Cpb2, Eci3, Bach1, Akr7a3, Rps19, Tuba1b, Esd, Etfb, Enpp2, C1h11orf58, Bri3, Ammecr1l, Psme4, Tmem150a, Vkorc1, Baat, Jtb, Sds,
Papss2, Tmed9, Tmem50a, Atp5mf, Gamt, Hp, Os9, Amacr, Osgin1, Tmed7, Zfp260, Furin, Tmbim6, Cd302, Adss2, Rarres2, Ndufs2, Slc25a3, Akr1c14, Baz1b, Rps3a, Jpt2, Popdc2, Hspa8, Hrg,
Lamtor2, Cpeb4, Pdia4, Zfp36l1, Hsd17b12, Dus1l, Retsat, Fh, Dgat2, Tram1, Vps36, Nme3, P4hb, Cpped1, Atp6ap2, Pgam1, Srm, Serpina3n, Gls2, Rps17, Dcxr, Cxcl9, Prph, Cisd3, Selenop,
Pah, Atp5po, Prodh1, Snx3, Sulf2, Nnt, Fah, Agxt2, Sephs2, Hacl1, Slc37a4, Mtarc2, Acad8, Tmed2, Ppif, Gchfr, Gbe1, Rida, Ndufb8, Serpina3m, Ugt2b15, Dnase1l3, Usp33, Rdh16, Ttn,
Rps15, Serp1, Marchf6, Fmo3, Fetub, Cox5a, Helz2, Fth1, G0s2, Gnmt, Plk2, Psme1, Rps10, Ftcd, Atp5mc2, Col4a1, Ldha, Ndufa3, Nit2, Glod5, Rpl32, Hao2, Pttg1ip, Fgb, Isca2,
Itm2c, Tmem205, Alas2, Rps8, Phlda3, Aox1, Nme2, Lamp1, Otc, Ang, Acy1, Rnase4, Comt, As3mt, Cept1, Enpp1, Fabp1, Acly, Lipc, Cdo1, Nedd8, Slc22a18, Sec23b, Nherf1, Lcat,
Bzw1, Ppa1, Cmbl, Ivns1abp, LOC682398, Atp5f1a, Spcs3, Mcee, Ufsp2, Cela1, Psmb7, Dusp11, Ca3, Slc10a1, Fasn, Nipsnap1, Nop53, Rexo2, Qprt, Hspa5, C17h6orf62-ps1, Pts, Timm23, Slc19a2, Banf1,
Ostf1, Gstm1, Bkgd, Enpep, Mgst1, Kdelr2, Atp5mc1, Urah, Serpind1, Hmga2, Prdx1, Atp5mc3, Slco2b1, Shmt2, Uqcrh, Rpl23, Acadm, Ctsc, Smpd1, Mbl1, Agt, Sdhb, Pfkfb1, Cyp2c11, Tcp1,
Hsd17b2, Crem, Sult1a1, Eif4a1, Gnpnat1, Cfl1, Uox, Gdi2, Npm1, Sdc2, Tarbp2, R3hdm2, Rack1, Hsd17b6, C5h1orf210, Eif2s2, Psmd2, Khk, C1qbp, Spp2, Slc2a2, Pawr, Alb, Mst1, Nr1h4,
Fbxw5, Cycs, Pon2, Map2k5, Slc25a30, Pnp, Numb, Usp5, Nedd4, Foxa2, Sumo3, Timm13, Tpt1, Tmem223, Stac3, Uso1, Itih4, Chtopl1, Mdh2, Rnf10, Bcap31, Pdia3, RGD1561181, Rpl35a, Jade1,
Pigr, Ran, Ndufb7, Txnip
